Rifaximin
Homo sapiens, Enrichr library Proteomics Drug Atlas 2023

Set type: proteins whose abundance changes after treatment with a compound
Resource: https://www.nature.com/articles/s41587-022-01539-0

Up-regulated or higher (149):
ABCB1, ABHD4, ACD, ADCY9, ADGRV1, ADIPOR1, ALKBH7, ANKRD26, ANKRD39, APBB1, ARHGAP19, ARHGAP42, ARL5B, ARMC7, AURKAIP1, BAIAP2, BORCS5, BTBD7, C7, CAMK4, CBLL1, CCDC117, CCDC138, CEP152, CFAP58,
CHSY3, CIAO2A, COMMD3, COMMD8, COQ4, DCAF12, DCBLD1, DCLRE1C, DESI2, DLG1, DOP1A, EHF, EIF3K, EIF4G1, ELOB, ENC1, ENTPD7, FAM241B, FBXW2, FGFR1OP2, FOSL2, GPBP1, GREB1, GRHL1, GTSE1,
HIF1A, HYLS1, IP6K2, JPT1, KAT5, KCTD14, KDM3A, KDM4C, KDM6B, KLF10, LINS1, LYST, MAP3K2, MAST3, MCRIP2, MERTK, METTL6, MIS12, MRPS18C, MSX1, MTSS2, MYL9, MYT1, NABP1, NFATC3,
NFKBIE, NKAPD1, NXT1, PABPC1, PACRGL, PCBD1, PDP2, PHF1, PHLPP1, PIH1D1, PLD6, PLEKHF1, PLSCR3, POLR3H, PPFIA3, PPP1R15B, PSMD4, RAD54L, RASSF2, RASSF7, RBM20, RCAN1, REV1, RGS12, RNF13,
RNF166, RNF26, RTEL1, S100A2, SERPINB8, SGSH, SLC19A2, SLC35F2, SLC37A1, SLC39A7, SLC5A3, SMOX, SNIP1, SNTA1, SP100, SPIN4, SPRED1, SPTA1, STK17B, STMN3, STYK1, SYTL3, TATDN2, TFAP2E, THAP3,
THUMPD2, TMEM9, TNFRSF6B, TP73, TRIM37, TRO, TSPAN33, TTLL4, TUBA4A, UBE2C, USP48, WSB1, YBX3, ZDHHC3, ZFAND5, ZFHX4, ZFP37, ZNF200, ZNF320, ZNF362, ZNF552, ZNF594, ZNF827, ZNHIT2

Down-regulated or lower (143):
WDR25, DNMBP, TMEM231, HDDC3, RAP1B, GCDH, APOB, RUNX3, IGFBP5, NOL12, NDFIP1, BCAM, FAT2, LMLN, ZNF623, ITGA7, JAGN1, ZNF714, ZBTB41, NDFIP2, ARHGEF28, ACTR1B, RCN1, SOD1, TMED1,
CCDC110, FBXL8, SLC6A6, ATP5IF1, SUCO, TNFRSF12A, SMIM19, RNF167, ADPRH, SYNE3, APOE, ZNF282, ZC3HAV1, HBA1, TBP, SMAP1, GJB3, PLGRKT, MRPS14, SLC35A5, GRAMD4, ZNF532, DEPTOR, ZNF446, PNPO,
ZNF267, TICAM1, CCDC82, S100A4, IFITM3, WASF1, NDUFAB1, TMEM102, NCKAP1L, PUS10, TMEM59, HNRNPK, F13A1, SGCE, ZNF672, DNAJC24, SC5D, ARPP19, ITGA1, XRCC5, VTN, KSR1, RAB27B, FGA, MT1F,
NEU3, TIMM17B, LMOD1, SULF2, PDCD4, ABLIM2, SCD, FAM133A, CCDC32, PEX26, FN1, LRP11, PSMB9, INPP5J, FRK, GPBP1L1, ZNF264, ZNF689, CKM, ASAP2, REPIN1, MT2A, DUS4L, ZBTB44, RNFT2,
DAP, VWA5B2, JRK, CCDC158, ZNF276, F2, ROR1, TCOF1, SIGIRR, DENND5A, ADGRE2, MSH5, TSPAN3, DDAH2, SMO, ATXN7L3B, COX7A2, TANK, TOMM5, ZBED6, LAPTM4A, BORCS6, NR4A2, GGACT, SLC38A9,
NOL3, DNAH14, TCTN1, NEK3, CMTM6, AXL, CMC1, PLEKHH1, ZNF335, ABCA3, IKBKG, LAMA5, VSIR, SLC1A1, TMEM200A, TRNP1, NDUFA8, SLC49A4
